Gene list: BRD-A10523515_GSK-429286A_A549_24_h_0.37_um
Species: Homo sapiens
Database: Harmonizome dataset LINCS L1000 CMAP Signatures of Differentially Expressed Genes for Small Molecules
Set type: small molecule perturbation
Association: gene-small molecule associations by differential expression of gene following small molecule perturbation
Measurement: gene expression by L1000 assay

Increased expression (5):
- 1060P11.3
- COLEC12 (collectin subfamily member 12)
- KRT19 (keratin 19)
- RGCC (regulator of cell cycle)
- RNASE1 (ribonuclease A family member 1, pancreatic)

Decreased expression (9):
IGFBP7, MT1E, MT1F, MT1H, MT1X, POLG2, PRKCA, SERPINE1, TM4SF1
